Gene list: LJP005 HA1E 24H-dovitinib-10
Species: Homo sapiens
Database: Enrichr library LINCS L1000 Chem Pert
Set type: genes differentially expressed after treatment with a drug or compound
Resource: https://clue.io/

Up-regulated or higher (151):
ABCA1, ABCB6, ABCC3, ABCG1, ABHD4, ACKR3, ALDH5A1, ANKRA2, AREG, ATF3, AZU1, BAX, BCL6, BLCAP, BSG, BST2, BTG1, BTG2, BTG3, CA2, CAMK2N1, CBX7, CCL20, CD55, CD9,
CDKN1A, CEBPB, CEBPD, CES2, CFD, CHPT1, CLCA2, COQ8A, CSTA, CTSD, CXADR, DDB2, DDR1, DGKA, DNAJB2, DNAJB6, DSG3, DUSP14, DUSP5, DUSP6, EFNA1, EGR1, EPHX1, EPS8L2, ETS2,
F11R, FABP4, FAS, FBP1, FDXR, FEM1B, FOXO1, FXYD3, FZD5, GABARAPL1, GADD45A, GALE, GDF15, GM2A, GNPDA1, GPC1, GPR87, GPX2, GRN, H2BC5, HECA, HES1, HPGD, HSD17B2, ICAM1,
IER5, IFI27, IFI6, IGFBP2, IKBKB, IL1RN, INPP1, IRF9, IRS2, ISCU, ITGB4, KLF5, KRT13, KRT14, KRT15, KRT17, KRT5, KRT6A, KYNU, LITAF, MAF, MAFF, MAOA, MDM2, MTUS1,
MYO6, NDRG1, NINJ1, NOTCH1, NR4A2, P4HTM, PAN2, PEG3, PHLDA3, PLXNB2, PMAIP1, PPM1D, PRKX, PSAP, PTPRE, RALGDS, RB1CC1, RBM47, RELB, RGCC, RPS27L, RPS6KA1, RUNX3, S100A2, S100A8,
SAT1, SCPEP1, SDC4, SERPINB5, SESN1, SFN, SLC30A1, SLC6A8, SOD2, SP110, SPRR3, SQSTM1, STOM, TAP1, TIGAR, TMEM259, TNFRSF10B, TOB1, TP53TG1, TP63, TPP1, TRIAP1, TRIM14, TRIM22, WBP2,
ZMAT3

Down-regulated or lower (122):
ABCC4 ABL1 ADAM12 ADAM19 ADAMTS1 AKAP12 ALDH1A1 AMD1 ARMCX2 ATP2C1 AVEN BICC1 BZW2 CA12 CALD1 CALU CCNB1IP1 CD200 CD24 CDH2 CDH6 CEMIP CLIC1 CNN3 COL1A1
COL5A1 COL6A3 COL9A3 CXCL12 DACT1 DBN1 DLGAP5 EAF2 EGF EIF1AX EIF4EBP1 EPHB2 FABP7 FAM171A1 FAP FBN1 FHL1 FKBP14 FN1 FOLR1 GDI2 GLIPR1 GUCY1A1 HAS2 HILPDA
HNRNPA2B1 HNRNPDL HOMER2 HSPA8 ID4 IDH2 IGFBP5 IMPA2 ITGBL1 JCHAIN JPT1 KDELR3 LAMB1 LAMP5 LAPTM4B LDB2 LOX LOXL1 LRRC17 LTBP2 MAP1B MARCKS MFAP5 MLLT11 MMP7
MYC NEK7 NID2 NME4 NOTCH2 NPM1 NREP OLFML3 PAICS PCOLCE PCOLCE2 PCP4 PDGFRA PDLIM5 PHGDH PLOD2 POGLUT2 POLE2 POSTN PRPS1 PSAT1 PTGIS PYCR1 QPRT RBM3
RGS4 RHOBTB3 SEPTIN11 SERPINE1 SKIC8 SLIT2 SPTLC2 SRSF3 TARS1 TBC1D16 TBL1XR1 TCF4 THBS1 TIMP3 TNC TPM4 TRAF5 TSPAN13 TUBB UAP1 VCAN YWHAB
